Gene set: PPP2CA
Species: Homo sapiens
Database: Harmonizome dataset CM4AI KOLF21J CRISPRi Gene Perturbation Atlas
Description: protein phosphatase 2, catalytic subunit, alpha isozyme. This gene encodes the phosphatase 2A catalytic subunit. Protein phosphatase 2A is one of the four major Ser/Thr phosphatases, and it is implicated in the negative control of cell growth and division. It consists of a common heteromeric core enzyme, which is composed of a catalytic subunit and a constant regulatory subunit, that associates with a variety of regulatory subunits. This gene encodes an alpha isoform of the catalytic subunit. [provided by RefSeq, Jul 2008] (NCBI Entrez Gene Database, 5515)
Set type: gene perturbation
Association: gene-gene perturbation associations by differential expression of gene A following perturbation of gene B
Measurement: gene expression by RNA-seq

Increased expression (390):
RIOX1, REEP4, TMED1, SLC1A2, SLC52A3, ST7L, STEAP1, QRICH2, LMTK1, MYB, SNX32, SPINK2, TNNC2, NRTN, IL15, FKBP6, SNED1, CLCN2, TNRC6B, GRHL1, FICD, MSH4, TMEM86A, GMIP, GABRG2,
APCDD1L, PADI1, GTF3C3, DDX4, MAF, GNB3, RP2, TMEM54, IDNK, BBS10, ZNF853, MYOF, NIPSNAP1, TTC21A, HSPD1, CDC42EP2, PLCL1, PJVK, RETREG1, H3C12, H2AC4, TRIM9, DYNLT2, MX1, WASF3,
LCA5, AP5B1, SRRD, TSC1, NIPBL, HHIP, AUP1, B4GAT1-DT, MAPRE3, ETFDH, H2AZ2, YY1, ZNF329, PIGH, ENPP4, ZNF285, CSTL1, IPO11, IL4I1, SYCP3, BTN3A2, TRIL, SLC22A14, CXCL2, SERF1B,
WDR33, ISG15, TGFBI, MICAL2, EML5, ESRRB, CDX4, ELAVL4, DDX47, ADAM33, CRYAB, FN3K, MALL, RASA4B, E2F7, SYNPO2L, ADHFE1, GADL1, DDIT4L, PRMT1, RUNDC3A, AKR1C2, CRB1, ZNF469, MUC1,
ZFP57, MBLAC1, PCDHB3, ZBTB47, PDZD9, A4GALT, RBM11, PDE6G, ATP6V1H, RNF43, PITPNM3, CHADL, EQTN, NSMAF, SHC2, CHRNE, TINCR, WDR88, GPR162, MAGEB16, FRMD1, DCAF4L1, SLC25A14, DPP7, ZNF70,
PCLAF, FAM241B, ARSL, RADX, MYORG, SLC49A4, TSPOAP1, FAM13C, RALGAPB, DUSP9, SCN4B, HTRA4, HTRA3, SPI1, CNNM1, ZNF528, C2orf72, PLPP3, H4C1, EPOP, CFAP90, FYB2, C20orf204, SPDYE12, LOC122455342,
CCDC194, IFT70A, FERRY3, SANBR, PHETA2, ABITRAM, LRRC51, BBOF1, EOLA2, CCDC163, CCDC191, METTL27, SLC49A3, TMSB15C, VIT, ATP12A, CXCL14, STYK1, TLR5, TFEB, ZNF772, CYP11A1, PLEKHD1, ARHGAP9, SMARCA4,
LGALS7B, SNX22, PANX2, BIK, ERVFRD-1, THPO, ZSWIM6, KCNG2, NAIP, GMPR, FOXI3, SLC22A8, OSTN, ASB1, NBPF10, PAPOLB, MCM3AP, TRIM38, TMPRSS5, SLC41A2, NPIPB6, ATP2B3, ATP2B2, PPM1N, SAMD14,
TIMD4, PNPLA7, SFPQ, GDF3, APOBEC3B, EPS8, PCDHGA7, TIGD6, CYP2A6, TSLP, NAALADL1, BTNL8, TNN, TTLL10, SYPL2, PCYT2, CAMK2B, BPIFB3, PCDHGA5, SERP2, FAM209A, TNFRSF25, CBX4, HNRNPK, KRAS,
ERICH6B, RFX4, IBA57, FOSB, RAB39A, TOMM40, SHOX, SUN2, SUN3, ACKR4, ACKR1, SERPIND1, FUS, DIABLO, GAL3ST2, RPA2, STBD1, MPZL2, LMTK2, GABRD, ZFP69B, PKLR, ZNF214, IFNL4, DLEC1,
ZNF658, ZNF653, DHRS11, KCTD10, SMU1, TRPT1, SCD5, PYGO1, ADGRL4, GDI2, RIN2, CCDC170, ZNF831, ILF3, DENND2D, PCSK9, ADCY4, HFE, GPR146, KLHDC8A, USP18, WBP2, TGFB1I1, ANKRD20A1, TEKT3,
TEKT2, IL11, NUP155, MUC19, RELT, ILDR1, CHRNA9, KIFC3, YWHAB, SCNN1B, RIPPLY2, HERC3, MAP6, PTPN23, MSRA, XG, EXOC8, DNAAF3, CHRNB4, PSMF1, OVCH1, DPYSL5, MYO1H, PTK6, S100A5,
S100A2, SPTB, FAM110D, ZNF763, NDUFB5, FIBCD1, SH3GL2, ITPRIPL1, DCLRE1A, SPAG1, C12orf42, ZNF263, LONRF2, TFR2, FBXW4, SH3RF2, C9orf153, WDR5B, CACNB3, ZNF555, PCDH9, PTGER4, MDFIC, CA11, RGPD8,
CAAP1, COPG2, OXTR, PLP2, TTLL9, CPB2, AOX1, KCNE4, PARP16, SAMM50, EMCN, TICAM1, EBI3, PARP15, GRM6, MMRN2, TRAF7, ALDH1A1, FRMPD2, ZNF619, EFEMP2, DNAH1, NKPD1, SDSL, TNS2,
IRF2BPL, TLCD2, DAND5, DGKG, PRKRA, BTBD18, TCEAL8, PFKFB1, SNAI2, MST1R, TPH1, HHIPL1, ARMCX6, TMEM222, CHRM5, STARD7, ADCY9, UBP1, HAUS7, CEP57, CTNNBIP1, NRP2, ATP1A1, ANKRD13B, ASXL3,
GORASP1, GLRX5, USP47, NKD2, TMPRSS9, PCDHB16, ZNF860, IPO13, SH2D3C, NEK11, CYB5R1, FOXL2NB, TOR1AIP2, GYG2, MAPK14

Decreased expression (272):
USF2 MRGBP CNTN1 ZNF592 HACD3 TESMIN SOS2 TTLL1 JAK2 DNAJC16 SBNO2 SLC29A3 BANP SMDT1 ABCB6 CARF TP53RK KEAP1 HEXD LMF2 RNF220 TP53I3 GAR1 ZNF821 SERPINB1
SLX4 ARFGAP1 NCOA7 POMT2 STK11 MOB1A ROBO2 FLAD1 PCYT1A LNX2 VSIG10L GABRB3 SLC52A2 GPRIN2 RAB3D RARG TMEM41A RFXAP P2RY1 TMEM53 ST8SIA6 LY75 TEK BRPF1 ZNF778
PLCG2 GAL3ST3 ST8SIA2 PDK2 FAM131A MAPK1IP1L JPT2 MAGEH1 FAM110A SEC14L2 BCL2L11 YARS1 EML6 YPEL1 NDUFS4 RAB22A DR1 PHACTR1 ACTN3 MECOM NRM PTPMT1 SLC35B2 GBE1 SLC35F2
ENTPD5 AP1AR NXT2 EIF2B5 SMARCAD1 PTGES ANKRD34B LFNG ZNF740 KIAA0319 B3GALT5 CDH4 ARHGEF7 ZBTB41 METRNL TSGA10 ABHD16A ANKRD18A PEX19 AIG1 RABL2A CXXC4 EPHX3 DHX58 TMEM120B
ZNF713 HMGCL HEATR4 EFNA2 LRRTM3 CNTNAP5 LASP1NB GPR39 CADM2 TRPC5 ZNF226 DUSP3 PKD2L2 ATCAY TMEM265 ZNF267 CYB5D2 PUS10 AK7 SAMTOR H2AC16 SLC66A3 KICS2 ZSWIM9 PNMA8A
AKAP19 MEAK7 GIPC2 ANKRD36B SYT12 CDKL3 PYROXD1 STXBP6 POLR2J RDX APC2 HYI ACOT6 ZNF177 KLF13 ZNF90 ATR KCNAB2 ILK ADPRM TACR1 IDS CLDN20 SPDYE17 CCDC127
OPCML PRR16 SEMA3C OAF CRYM NAP1L2 NRK KLF3 CDH12 APOC1 ZC3H6 ANP32B HELQ OCIAD1 PVR AP2B1 C11orf98 COPS7B EBLN2 MPZL3 NFS1 DFFB UBE2D4 PLSCR3 SOWAHC
RFX2 CUEDC1 SWAP70 RGS19 ADARB2 TTC19 IGSF10 FAM204A EHMT2 ZNF383 ABLIM2 HES1 ADCY5 SAMSN1 VGF SYT1 LRRC37A3 TRABD2B CTSA TTC21B NRDE2 AMT KBTBD8 DBR1 INTS12
XIRP2 KLC4 SLC35E2B UBA3 CFD TJP3 RNF31 UPP1 EXOC4 SGCZ ADAMTS14 RDH13 SLIT1 CACNG8 GALNT4 DDAH1 MYL9 MPP3 APIP FBXW9 PPP2R3A ERMARD TTLL3 FAM89B CHL1
RUVBL2 NMU MLF2 TMC1 KLHL21 OSMR ZNF550 PPP1R3E MMP9 TPGS1 BOD1 PAQR8 THY1 UQCR10 ABCD4 FAM227A IPO8 ASIP C17orf75 RASEF TBC1D14 MAPK10 GAPVD1 EIF3E AIDA
TMEM14A BCAM SUPT7L C11orf65 LHFPL3 CLGN CFAP92 PBX4 GALT SNAPC4 DPY19L4 GATM TUBGCP4 HAS3 MCC NUDT16 ADAMTS19 SCCPDH CCBE1 RPL9 SEPTIN6 KBTBD2
